Organism: Homo sapiens
Source: Harmonizome dataset Carcinogenome Chemical Perturbation Carcinogenicity Signatures
Set type: small molecule perturbation
Association: gene-small molecule perturbation associations by differential expression of gene following small molecule perturbation
Measurement: gene expression by L1000 assay

Increased expression (22):
- AMDHD2 (amidohydrolase domain containing 2)
- GPER1 (G protein-coupled estrogen receptor 1)
- HOXA10 (homeobox A10)
- CBR3 (carbonyl reductase 3)
- IKBKE (inhibitor of nuclear factor kappa B kinase subunit epsilon)
- HERC6 (HECT and RLD domain containing E3 ubiquitin protein ligase family member 6)
- CCNF (cyclin F)
- CIAO3 (cytosolic iron-sulfur assembly component 3)
- ZFP30 (ZFP30 zinc finger protein)
- GPATCH8 (G-patch domain containing 8)
- CHN1 (chimerin 1)
- NAALADL1 (N-acetylated alpha-linked acidic dipeptidase like 1)
- DYNLT3 (dynein light chain Tctex-type 3)
- HLA-DRA (major histocompatibility complex, class II, DR alpha)
- RAB31 (RAB31, member RAS oncogene family)
- NR1H2 (nuclear receptor subfamily 1 group H member 2)
- ZNF432 (zinc finger protein 432)
- PRKCH (protein kinase C eta)
- HOXA10-HOXA9 (HOXA10-HOXA9 readthrough)
- INSIG2 (insulin induced gene 2)
- GBP2 (guanylate binding protein 2)
- FER (FER tyrosine kinase)

Decreased expression (25):
- LDHD (lactate dehydrogenase D)
- CCDC86 (coiled-coil domain containing 86)
- OXA1L (OXA1L mitochondrial inner membrane insertase)
- MAP4K4 (mitogen-activated protein kinase kinase kinase kinase 4)
- CSK (C-terminal Src kinase)
- VAT1 (vesicle amine transport 1)
- EGF (epidermal growth factor)
- PKIG (cAMP-dependent protein kinase inhibitor gamma)
- CDC25B (cell division cycle 25B)
- DNAJA3 (DnaJ heat shock protein family (Hsp40) member A3)
- SNX11 (sorting nexin 11)
- THAP11 (THAP domain containing 11)
- CDC20 (cell division cycle 20)
- PCNA (proliferating cell nuclear antigen)
- FASTKD5 (FASTK mitochondrial RNA regulator 5)
- ATP6V1D (ATPase H+ transporting V1 subunit D)
- SESN1 (sestrin 1)
- TARBP1 (tRNA guanosine 2 -O-methyltransferase TARBP1)
- TWF2 (twinfilin actin binding protein 2)
- SUPV3L1 (Suv3 like RNA helicase)
- DNAJB6 (DnaJ heat shock protein family (Hsp40) member B6)
- CHIC2 (cysteine rich hydrophobic domain 2)
- CCNB2 (cyclin B2)
- GNAS (GNAS complex locus)
- TUBB4A (tubulin beta 4A class IVa)

Gene list: CRCGN009_HEPG2_24H:M11
hydrazobenzene 2.53 um perturbation at 24 h in HEPG2 (Carcinogenome)
